Organism: Homo sapiens
Source: CM4AI KOLF21J CRISPRi Gene Perturbation Atlas, Harmonizome

Up-regulated genes (260):
SLC35G6, CLDN34, PIGP, ALG1, KHDC3L, TDO2, MEFV, AMER3, SLC36A3, SHOX, GPN2, MSANTD1, PTGS1, SDR9C7, GPR149, GALR2, RGS11, LIPN, ZFAND6, ZHX3, SPEM2, TTC36, DAPL1, ZSWIM1, GH2,
NMUR2, BCL2L15, SCFD2, C3orf80, THTPA, ASB9, STK33, CTBS, IDUA, FAM81B, POT1, MAGEB6, HSPB7, CFHR3, ASPA, MIA, DPY19L3, SPEM1, LRRC36, DRC5, NLRP6, INSRR, FBXO40, ANGPTL6, PRSS21,
NAGLU, APOC2, PAG1, ALOX15B, PROP1, MARVELD1, PRICKLE4, C6orf52, FBXO39, DQX1, CABCOCO1, MAGI1, TRIM5, SLC40A1, SPNS3, H2BK1, FGF7, ATOH1, DLK2, DUT, LY6K, PANO1, RALGPS2, ADGRB3, HHATL,
TCF7L1, ARMCX5-GPRASP2, CDHR5, SPMIP11, PIK3R6, RNASE1, NEU4, CLCA4, ZNF106, PTPN1, DCST1, PRSS27, C9orf152, RAD9B, SKIC2, MAGEA2B, C18orf32, CLEC3A, MCF2L2, HNF1A, RNF39, LCNL1, ZBTB42, PTGS2, LRRK2,
TTLL9, C8orf74, LRRN4, KLF16, LIMK1, TBX1, CD248, METRN, ROBO4, TRIM42, SPATA46, GDF9, KCNA2, HAMP, SCAMP4, EGR2, ZNF384, GRK7, GBX1, ANO2, DMRTC1B, CSNK2A3, MYO1A, PCDHA8, LCN1,
ZNF503, IRF5, KCNE4, PDCD1, CCDC171, GPR146, RTL9, CASS4, C8orf90, HTR3E, PDYN, CLIP4, DSG3, SLC26A1, PIWIL1, ISX, DDC, BMPR1A, NPHS2, ADTRP, TNNI2, RNF222, SMYD4, LRRC43, CST11,
TWSG1, RTRAF, ZNF879, SPMIP9, TMEM176B, TACR2, KDR, CLDN5, ARHGAP29, LIFR, NT5DC4, TTLL6, FGF19, OR2A1, RDH8, VMA22, CD93, CYSLTR1, CHRM4, RLBP1, GRXCR2, HES2, RBMX2, CTSW, ADAT3,
DFFB, H2BC13, PHETA2, SYT5, ZC3H3, ISL2, FAM9C, ITSN2, ZNF662, ADGRE3, SYT15, TMEM158, OR6F1, VXN, CCNJ, SMIM18, TBC1D3B, PLVAP, MIEF1, CSRP3, ARID3C, DAD1, VSIR, PCDHGA12, FCAR,
IZUMO4, MEPE, IL1R2, ECM1, FOXN4, GABPB2, SGK2, C17orf113, RSPO1, TPBGL, ASB12, SUSD2, VSX1, SLC11A2, PDHX, VLDLR, WNT16, ANGPTL5, MBOAT4, FUT6, ADCY9, ADAT2, PKDREJ, TAS2R46, FPR1,
CASQ1, CLMB, NTRK1, ERICH4, CMPK2, OR8A1, CRYBB2, LCT, MTUS2, C16orf86, CASP5, TH, TEKT1, PCDH12, TXNIP, PF4V1, IL37, BMP7, C8B, GJB5, TAS2R43, ANXA10, NOC2L, FAM184B, EDN3,
COL21A1, TLR4, TBXT, ATP13A4, KISS1, ANLN, IL22RA2, DDX53, XCR1, NLRP9

Silenced gene: ALDH3A2
